# Rt qpcr primers, PMC6874154 (Table2)

Organism: Homo sapiens
Source: Enrichr library Table Mining of CRISPR Studies
Set type: hits from tables of published CRISPR screens

Genes (10):
- ANXA10 (annexin A10)
- BDKRB2 (bradykinin receptor B2)
- CCL20 (C-C motif chemokine ligand 20)
- CSF2 (colony stimulating factor 2)
- GPR31 (G protein-coupled receptor 31)
- IL1A (interleukin 1 alpha)
- IL24 (interleukin 24)
- IL32 (interleukin 32)
- IL33R (interleukin 33 receptor)
- INHBA (inhibin subunit beta A)

Study: PMC6874154
